# CPD002 MCF7 24H-vorinostat-10.0

Organism: Homo sapiens
Source: Enrichr library LINCS L1000 Chem Pert
Set type: genes differentially expressed after treatment with a drug or compound
Resource: https://clue.io/

Up-regulated or higher (147):
- ABAT (4-aminobutyrate aminotransferase)
- ABCC3 (ATP binding cassette subfamily C member 3)
- ACADL (acyl-CoA dehydrogenase long chain)
- ACOX3 (acyl-CoA oxidase 3, pristanoyl)
- ADAM23 (ADAM metallopeptidase domain 23)
- ADARB1 (adenosine deaminase RNA specific B1)
- ADCYAP1 (adenylate cyclase activating polypeptide 1)
- AKR1C2 (aldo-keto reductase family 1 member C2)
- AKR1C3 (aldo-keto reductase family 1 member C3)
- ALAS1 (5'-aminolevulinate synthase 1)
- ALDH3A2 (aldehyde dehydrogenase 3 family member A2)
- ALDH7A1 (aldehyde dehydrogenase 7 family member A1)
- AOX1 (aldehyde oxidase 1)
- APBA1 (amyloid beta precursor protein binding family A member 1)
- APIP (APAF1 interacting protein)
- APOE (apolipoprotein E)
- ARHGAP12 (Rho GTPase activating protein 12)
- ARHGEF18 (Rho/Rac guanine nucleotide exchange factor 18)
- ARID1A (AT-rich interaction domain 1A)
- BCL7C (BAF chromatin remodeling complex subunit BCL7C)
- BIN3 (bridging integrator 3)
- C10orf95 (chromosome 10 open reading frame 95)
- CACNA1D (calcium voltage-gated channel subunit alpha1 D)
- CACNA1F (calcium voltage-gated channel subunit alpha1 F)
- CALU (calumenin)
- CAPRIN1 (cell cycle associated protein 1)
- CCDC144A (coiled-coil domain containing 144A)
- CCHCR1 (coiled-coil alpha-helical rod protein 1)
- CCNA1 (cyclin A1)
- CCNA2 (cyclin A2)
- CCND2 (cyclin D2)
- CD3E (CD3 epsilon subunit of T-cell receptor complex)
- CDK13 (cyclin dependent kinase 13)
- CDKN2D (cyclin dependent kinase inhibitor 2D)
- CEP68 (centrosomal protein 68)
- CEP72 (centrosomal protein 72)
- CEP85 (centrosomal protein 85)
- CFH (complement factor H)
- CHERP (calcium homeostasis endoplasmic reticulum protein)
- CHRNA2 (cholinergic receptor nicotinic alpha 2 subunit)
- CLU (clusterin)
- COL1A1 (collagen type I alpha 1 chain)
- COPS7B (COP9 signalosome subunit 7B)
- COPS8 (COP9 signalosome subunit 8)
- CRH (corticotropin releasing hormone)
- CRISP1 (cysteine rich secretory protein 1)
- CRYGB (crystallin gamma B)
- CRYGC (crystallin gamma C)
- CTSS (cathepsin S)
- DAPK1 (death associated protein kinase 1)
- DCLK1 (doublecortin like kinase 1)
- DDX52 (DExD-box helicase 52)
- DHRS12 (dehydrogenase/reductase 12)
- DICER1 (dicer 1, ribonuclease III)
- DKK3 (dickkopf Wnt signaling pathway inhibitor 3)
- DLGAP1 (DLG associated protein 1)
- DNMT3L (DNA methyltransferase 3 like)
- DPM2 (dolichyl-phosphate mannosyltransferase subunit 2, regulatory)
- DPT (dermatopontin)
- DST (dystonin)
- DTL (denticleless E3 ubiquitin protein ligase adapter)
- DUSP22 (dual specificity phosphatase 22)
- EI24 (EI24 autophagy associated transmembrane protein)
- ELK1 (ETS transcription factor ELK1)
- ELP4 (elongator acetyltransferase complex subunit 4)
- EN2 (engrailed homeobox 2)
- ENSA (endosulfine alpha)
- ERBB3 (erb-b2 receptor tyrosine kinase 3)
- FAM234B (family with sequence similarity 234 member B)
- FBXO24 (F-box protein 24)
- FSHB (follicle stimulating hormone subunit beta)
- FSHR (follicle stimulating hormone receptor)
- FYN (FYN proto-oncogene, Src family tyrosine kinase)
- GALR2 (galanin receptor 2)
- GAPVD1 (GTPase activating protein and VPS9 domains 1)
- GGA2 (golgi associated, gamma adaptin ear containing, ARF binding protein 2)
- GHR (growth hormone receptor)
- GK (glycerol kinase)
- GNA11 (G protein subunit alpha 11)
- GNAI3 (G protein subunit alpha i3)
- GOLGB1 (golgin B1)
- GRK6 (G protein-coupled receptor kinase 6)
- GUCY1B1 (guanylate cyclase 1 soluble subunit beta 1)
- GUCY1B2 (guanylate cyclase 1 soluble subunit beta 2 (pseudogene))
- HAB1
- HEG1 (heart development protein with EGF like domains 1)
- HLA-F-AS1 (HLA-F antisense RNA 1)
- HMGXB4 (HMG-box containing 4)
- HSP90B1 (heat shock protein 90 beta family member 1)
- ID4 (inhibitor of DNA binding 4)
- IDUA (alpha-L-iduronidase)
- IFT122 (intraflagellar transport 122)
- IGF1R (insulin like growth factor 1 receptor)
- IL16 (interleukin 16)
- IRS1 (insulin receptor substrate 1)
- KAT2B (lysine acetyltransferase 2B)
- KAT8 (lysine acetyltransferase 8)
- KCNJ13 (potassium inwardly rectifying channel subfamily J member 13)
- KDM6A (lysine demethylase 6A)
- KRAS (KRas proto-oncogene, GTPase)
- LAMA1 (laminin subunit alpha 1)
- LIG3 (DNA ligase 3)
- LIMCH1 (LIM and calponin homology domains 1)
- LIMK2 (LIM domain kinase 2)
- MARF1 (meiosis regulator and mRNA stability factor 1)
- MIA2 (MIA SH3 domain ER export factor 2)
- MXI1 (MAX interactor 1, dimerization protein)
- NEU2 (neuraminidase 2)
- NOTCH1 (notch receptor 1)
- NOX4 (NADPH oxidase 4)
- NPTN (neuroplastin)
- OGFRL1 (opioid growth factor receptor like 1)
- PBX1 (PBX homeobox 1)
- PIN1P1 (peptidylprolyl cis/trans isomerase, NIMA-interacting 1 pseudogene 1)
- PKP3 (plakophilin 3)
- PLPBP (pyridoxal phosphate binding protein)
- PLS1 (plastin 1)
- PMEPA1 (prostate transmembrane protein, androgen induced 1)
- PPP1R3D (protein phosphatase 1 regulatory subunit 3D)
- PPP6R1 (protein phosphatase 6 regulatory subunit 1)
- PROM1 (prominin 1)
- PTK2B (protein tyrosine kinase 2 beta)
- PTMA (prothymosin alpha)
- PTPN12 (protein tyrosine phosphatase non-receptor type 12)
- PTPN21 (protein tyrosine phosphatase non-receptor type 21)
- PTPRC (protein tyrosine phosphatase receptor type C)
- PTPRF (protein tyrosine phosphatase receptor type F)
- RAB3GAP2 (RAB3 GTPase activating non-catalytic protein subunit 2)
- RASA1 (RAS p21 protein activator 1)
- RIPOR1 (RHO family interacting cell polarization regulator 1)
- RMC1 (regulator of MON1-CCZ1)
- SEPTIN6 (septin 6)
- SIGLEC8 (sialic acid binding Ig like lectin 8)
- SNX6 (sorting nexin 6)
- SPICE1 (spindle and centriole associated protein 1)
- SRCAP (Snf2 related CREBBP activator protein)
- SYTL2 (synaptotagmin like 2)
- TDRD3 (tudor domain containing 3)
- TEAD3 (TEA domain transcription factor 3)
- ULBP1 (UL16 binding protein 1)
- VCAM1 (vascular cell adhesion molecule 1)
- WASHC3 (WASH complex subunit 3)
- ZNF816 (zinc finger protein 816)
- ZNF83 (zinc finger protein 83)
- ZWILCH (zwilch kinetochore protein)
- ZWINT (ZW10 interacting kinetochore protein)
- ZXDB (zinc finger X-linked duplicated B)

Down-regulated or lower (204):
FBXO11, BABAM2, POP4, CASP10, ZSCAN16, CTSE, FGFR2, ATRX, JPT2, GUCY1A2, FZD1, HMG20B, TRAPPC6A, CSNK2A1, CLPTM1, ADCY1, ZNHIT6, RPS6, SHB, ANKRD55, C2CD2, CD84, RPN1, GK, LINC01565,
UTP25, AARSD1, CCDC93, TOP2A, CALY, ADGRE3, CDC16, ANXA5, INTS15, MYL9, H2BC9, GABRR2, AFF1, FPGT, EPS8L3, GAPDH, HLTF, MEF2C, GLOD4, ARAP2, OXCT1, ASAH1, HEATR1, ADCY2, ZNF79,
HROB, CACNG2, MMP2, BTN3A1, STAT5B, DUSP3, NVL, ADD3, EIF2AK1, CYP1A1, COA1, ZNRF4, FUBP1, FRZB, CD244, UBE2L6, CRYBB1, AKR1C1, EVI2B, APAF1, FKBP1A, FRAT2, ARHGAP25, CHD3, URI1,
ATP9A, CCNC, AASDHPPT, GMIP, IFNA2, TAF6, ST7, CDH18, YJU2, ARHGAP35, EED, CCHCR1, ZPBP, EPO, BSPRY, ELMO1, HLF, ASB4, ZNF84, DAXX, DIMT1, ZYX, CAPZB, AMD1, ZC2HC1C,
ASPN, LSM14A, ZRSR2, CCNT2, DPYD, BAHD1, FGF18, DCAKD, ARL6IP4, ATP2C1, CD47, PSMC6, CD3G, BMP7, GABPA, ATP2A3, HLA-DMA, ZZEF1, ZNHIT2, APPBP2, GCNT1, EBP, GNPAT, SATB1, JMJD6,
COL5A1, ZSCAN12, DEGS1, DTX3, TCERG1, NCK2, GFI1B, DSCC1, MRPL19, ZNF93, ELK4, RFX5, PCM1, CEP135, ADGRB1, FERMT2, ARID4B, PLK1, LAGE3, SMNDC1, CTRL, CSPG5, LYRM1, ASB1, HFE,
CDKL5, ZNF589, NPRL3, DDOST, ARMC8, USP14, CRYZ, BCR, H2BC5, HOXC4, ERAP1, CBX3, GPR161, DPP6, EML3, TIMM17B, ASMT, MOG, TMCO1, ADAM5, ANXA2, NPAS2, ZNF839, CLEC4M, TPI1,
ZNHIT1, CPS1, PRR15L, POLR1HASP, FKBP4, SLC25A46, HEMK1, MNAT1, CABIN1, ARHGEF40, BOP1, CLCA1, DSP, CADM4, PSME2, ACTR5, ATP6V1D, DNAJC4, BLCAP, ZNF783, ZP2, IKBKE, AP1M2, CENPC, BAZ2A,
OPLAH, CROCC, EFCAB14, HLA-DRA
